Gene list: NP2 Neural Progenitor Cell Markers PMID30078729
Species: Homo sapiens
Database: Enrichr library HDSigDB Human 2021
Study: PMID:30078729
Set type: gene signatures collected for Huntington's disease research
Resource: https://www.hdinhd.org/

Genes (39):
CACNG2, CBLN1, CLVS1, CNR1, CNTNAP2, CRABP1, EBF2, FGD5, GPR22, GPRIN1, HOXA3, HOXA4, HOXA7, HOXB2, HOXB6, HOXB8, HOXC4, HOXD3, LAMP5, LHX5, MAB21L1, MAB21L2, NCS1, NEFL, NEUROD6,
NHLH2, NRN1, NYAP1, PBX3, POU4F1, REM2, SCRT1, SERPINI1, SLC17A6, SLCO5A1, SOCS2, SPOCK1, TLX3, VSTM2L
